Organism: Homo sapiens
Source: Harmonizome dataset Tahoe Therapeutics Tahoe 100M Perturbation Atlas
Set type: drug perturbation
Association: gene-drug perturbation associations by differential expression of gene following drug perturbation
Measurement: gene expression by RNA-seq

Increased expression (100):
- HSPA5 (heat shock protein family A (Hsp70) member 5)
- VIM (vimentin)
- EGFR (epidermal growth factor receptor)
- HSP90B1 (heat shock protein 90 beta family member 1)
- GAPDH (glyceraldehyde-3-phosphate dehydrogenase)
- KRT17 (keratin 17)
- CALR (calreticulin)
- B2M (beta-2-microglobulin)
- ZBTB20 (zinc finger and BTB domain containing 20)
- ASPH (aspartate beta-hydroxylase)
- UBC (ubiquitin C)
- P4HA1 (prolyl 4-hydroxylase subunit alpha 1)
- LRRFIP1 (LRR binding FLII interacting protein 1)
- RPS3 (ribosomal protein S3)
- ZSWIM6 (zinc finger SWIM-type containing 6)
- MYOF (myoferlin)
- MT2A (metallothionein 2A)
- TXNRD1 (thioredoxin reductase 1)
- CANX (calnexin)
- PABPC1 (poly(A) binding protein cytoplasmic 1)
- HERC4 (HECT and RLD domain containing E3 ubiquitin protein ligase 4)
- GOLGA4 (golgin A4)
- PKM (pyruvate kinase M1/2)
- AGAP1 (ArfGAP with GTPase domain, ankyrin repeat and PH domain 1)
- EEF2 (eukaryotic translation elongation factor 2)
- P4HB (prolyl 4-hydroxylase subunit beta)
- CALM2 (calmodulin 2)
- KTN1 (kinectin 1)
- ALCAM (activated leukocyte cell adhesion molecule)
- ARHGAP26 (Rho GTPase activating protein 26)
- TMSB10 (thymosin beta 10)
- SLC38A1 (solute carrier family 38 member 1)
- OGA (O-GlcNAcase)
- PSD3 (pleckstrin and Sec7 domain containing 3)
- HSP90AB1 (heat shock protein 90 alpha family class B member 1)
- CTBP2 (C-terminal binding protein 2)
- LDHA (lactate dehydrogenase A)
- SPTBN1 (spectrin beta, non-erythrocytic 1)
- POTEF (POTE ankyrin domain family member F)
- SFTPA2 (surfactant protein A2)
- SMAD3 (SMAD family member 3)
- RPS13 (ribosomal protein S13)
- BIRC3 (baculoviral IAP repeat containing 3)
- TPT1 (tumor protein, translationally-controlled 1)
- DCBLD2 (discoidin, CUB and LCCL domain containing 2)
- RABGAP1L (RAB GTPase activating protein 1 like)
- CD55 (CD55 molecule (Cromer blood group))
- MBNL1 (muscleblind like splicing regulator 1)
- SEPTIN9 (septin 9)
- ACSL3 (acyl-CoA synthetase long chain family member 3)
- ENO1 (enolase 1)
- XPR1 (xenotropic and polytropic retrovirus receptor 1)
- AKAP9 (A-kinase anchoring protein 9)
- MYO10 (myosin X)
- PPP1R15A (protein phosphatase 1 regulatory subunit 15A)
- BIRC6 (baculoviral IAP repeat containing 6)
- LOC112694756 (uncharaterized LOC112694756)
- DSCAM (DS cell adhesion molecule)
- MYO5B (myosin VB)
- SEC31A (SEC31 homolog A, COPII component)
- AFF1 (ALF transcription elongation factor 1)
- RPLP1 (ribosomal protein lateral stalk subunit P1)
- EIF4G3 (eukaryotic translation initiation factor 4 gamma 3)
- FAM13A (family with sequence similarity 13 member A)
- RPL26 (ribosomal protein L26)
- MYO9A (myosin IXA)
- ISG15 (ISG15 ubiquitin like modifier)
- RPS8 (ribosomal protein S8)
- RACK1 (receptor for activated C kinase 1)
- EFNA5 (ephrin A5)
- MYL12B (myosin light chain 12B)
- ZNF106 (zinc finger protein 106)
- ASAP1 (ArfGAP with SH3 domain, ankyrin repeat and PH domain 1)
- ARHGAP21 (Rho GTPase activating protein 21)
- VEGFA (vascular endothelial growth factor A)
- RTN3 (reticulon 3)
- ESYT2 (extended synaptotagmin 2)
- FLNB (filamin B)
- RPL35A (ribosomal protein L35a)
- CTNND1 (catenin delta 1)
- TNRC6B (trinucleotide repeat containing adaptor 6B)
- HIVEP2 (HIVEP zinc finger 2)
- RPL7A (ribosomal protein L7a)
- ITPR1 (inositol 1,4,5-trisphosphate receptor type 1)
- PACS1 (phosphofurin acidic cluster sorting protein 1)
- VMP1 (vacuole membrane protein 1)
- PRKCE (protein kinase C epsilon)
- FNDC3A (fibronectin type III domain containing 3A)
- MAP7 (microtubule associated protein 7)
- DYNC1H1 (dynein cytoplasmic 1 heavy chain 1)
- JARID2 (jumonji and AT-rich interaction domain containing 2)
- IGF2BP2 (insulin like growth factor 2 mRNA binding protein 2)
- ATXN1 (ataxin 1)
- SRRM1 (serine and arginine repetitive matrix 1)
- PDIA4 (protein disulfide isomerase family A member 4)
- PTMA (prothymosin alpha)
- HYCC1 (hyccin PI4KA lipid kinase complex subunit 1)
- CALU (calumenin)
- SPARC (secreted protein acidic and cysteine rich)
- RPS6 (ribosomal protein S6)

Decreased expression (100):
- ATP2C2 (ATPase secretory pathway Ca2+ transporting 2)
- PDE4D (phosphodiesterase 4D)
- BACE2 (beta-secretase 2)
- PLAUR (plasminogen activator, urokinase receptor)
- NDRG1 (N-myc downstream regulated 1)
- PTPN12 (protein tyrosine phosphatase non-receptor type 12)
- LAMB3 (laminin subunit beta 3)
- LMO7 (LIM domain 7)
- IGF2 (insulin like growth factor 2)
- PARD3 (par-3 family cell polarity regulator)
- ITGA2 (integrin subunit alpha 2)
- ANXA2 (annexin A2)
- MDM2 (MDM2 proto-oncogene)
- CEMIP (cell migration inducing hyaluronidase 1)
- MAST4 (microtubule associated serine/threonine kinase family member 4)
- ATOSA (atos homolog A)
- SEMA3C (semaphorin 3C)
- SAMD4A (sterile alpha motif domain containing 4A)
- INPP4B (inositol polyphosphate-4-phosphatase type II B)
- FTH1 (ferritin heavy chain 1)
- SVIL (supervillin)
- KLF5 (KLF transcription factor 5)
- SLC7A2 (solute carrier family 7 member 2)
- PHLDB2 (pleckstrin homology like domain family B member 2)
- ZMYND8 (zinc finger MYND-type containing 8)
- CAPN2 (calpain 2)
- OCLN (occludin)
- ERRFI1 (ERBB receptor feedback inhibitor 1)
- SLC24A3 (solute carrier family 24 member 3)
- MCTP2 (multiple C2 and transmembrane domain containing 2)
- MEF2A (myocyte enhancer factor 2A)
- ERO1A (endoplasmic reticulum oxidoreductase 1 alpha)
- ROBO2 (roundabout guidance receptor 2)
- CATSPERB (catsper channel auxiliary subunit beta)
- POLR2A (RNA polymerase II subunit A)
- GRB10 (growth factor receptor bound protein 10)
- FOXO3 (forkhead box O3)
- ABI1 (abl interactor 1)
- FNDC3B (fibronectin type III domain containing 3B)
- BAIAP2L1 (BAR/IMD domain containing adaptor protein 2 like 1)
- ELL2 (elongation factor for RNA polymerase II 2)
- BTG1 (BTG anti-proliferation factor 1)
- GOLPH3L (golgi phosphoprotein 3 like)
- TC2N (tandem C2 domains, nuclear)
- MUC16 (mucin 16, cell surface associated)
- GLUL (glutamate-ammonia ligase)
- TMCC3 (transmembrane and coiled-coil domain family 3)
- RB1CC1 (RB1 inducible coiled-coil 1)
- ITGB1 (integrin subunit beta 1)
- SNX14 (sorting nexin 14)
- AFDN (afadin, adherens junction formation factor)
- MXD1 (MAX dimerization protein 1)
- GBE1 (1,4-alpha-glucan branching enzyme 1)
- RPRD2 (regulation of nuclear pre-mRNA domain containing 2)
- F3 (coagulation factor III, tissue factor)
- DIDO1 (death inducer-obliterator 1)
- NFAT5 (nuclear factor of activated T cells 5)
- APBB2 (amyloid beta precursor protein binding family B member 2)
- VRK2 (VRK serine/threonine kinase 2)
- CDPF1 (cysteine rich DPF motif domain containing 1)
- NIBAN2 (niban apoptosis regulator 2)
- LAMC2 (laminin subunit gamma 2)
- DGKD (diacylglycerol kinase delta)
- MAP3K20 (mitogen-activated protein kinase kinase kinase 20)
- FMN1 (formin 1)
- MAP3K2 (mitogen-activated protein kinase kinase kinase 2)
- SLC6A6 (solute carrier family 6 member 6)
- MBD5 (methyl-CpG binding domain protein 5)
- CDCP1 (CUB domain containing protein 1)
- ZNF217 (zinc finger protein 217)
- SOS2 (SOS Ras/Rho guanine nucleotide exchange factor 2)
- ZC3H11A (zinc finger CCCH-type containing 11A)
- FRMD6 (FERM domain containing 6)
- PLOD2 (procollagen-lysine,2-oxoglutarate 5-dioxygenase 2)
- ARPC5 (actin related protein 2/3 complex subunit 5)
- TUT4 (terminal uridylyl transferase 4)
- NECTIN2 (nectin cell adhesion molecule 2)
- RESF1 (retroelement silencing factor 1)
- PPP2CA (protein phosphatase 2 catalytic subunit alpha)
- ZBTB43 (zinc finger and BTB domain containing 43)
- HBP1 (HMG-box transcription factor 1)
- IGF1R (insulin like growth factor 1 receptor)
- MAML2 (mastermind like transcriptional coactivator 2)
- DOCK4 (dedicator of cytokinesis 4)
- RPTOR (regulatory associated protein of MTOR complex 1)
- SACK1A (scaffolding CK1 anchoring protein A)
- RGS20 (regulator of G protein signaling 20)
- STRN3 (striatin 3)
- SMC4 (structural maintenance of chromosomes 4)
- ETS2 (ETS proto-oncogene 2, transcription factor)
- YME1L1 (YME1 like 1 ATPase)
- SDCBP2 (syndecan binding protein 2)
- BMAL2 (basic helix-loop-helix ARNT like 2)
- FBXO11 (F-box protein 11)
- SMOC1 (SPARC related modular calcium binding 1)
- HOOK2 (hook microtubule tethering protein 2)
- RBCK1 (RANBP2-type and C3HC4-type zinc finger containing 1)
- PCNX1 (pecanex 1)
- MCPH1 (microcephalin 1)
- SMC5 (structural maintenance of chromosomes 5)

Gene list: Brivudine_NCI-H2122
Brivudine perturbation in NCI-H2122 cell line (Tahoe Therapeutics)
